Set: MCF7 VELIPARIB 1ΜM 24H
Species: Homo sapiens
Database: Enrichr library Sciplex Drug Perturbation Signatures 2025
Set type: genes differentially expressed after treatment with a drug or compound
Resource: https://jaspar.elixir.no/

Up-regulated or higher (499):
AAK1 ABHD11 ACBD3 ACP6 ACTN4 ADAMTS19 ADARB1 ADRM1 ADSS2 AGPAT3 AKAP1 ANKRD28 APMAP ARHGAP35 ARHGEF28 ARID4B ARIH2 ASXL1 ATAD3A ATP1A4 ATP2B4 ATP6V0B ATP6V1A ATP6V1H ATRN
ATRX AURKA BAG3 BAG6 BAZ2A BCAS3 BCAS4 BEND7 BICD1 BRCA2 BRD4 BRI3BP BRIP1 BRMS1L BSG BUB3 CA12 CAPNS1 CARM1 CBX5 CCDC6 CCM2 CCND1 CCT7 CD151
CDC37 CDC42BPB CELF1 CENPB CENPE CEP170 CEP350 CFAP97D1 CHEK2 CHMP2B CHMP4B CIAO3 CLIC1 CLIP1 CLSTN1 CLTB CLU CNOT4 CNPY2 COP1 COPE COX5B CREB1 CRK CSDE1
CSE1L CSNK2A2 CSTPP1 CTBP2 CTNNB1 CTSD CUEDC1 CUX1 CXXC5 CYBA DCAF6 DCDC2 DDRGK1 DDX19A DDX24 DEK DHFR DHX29 DNASE2 DNM1L DNMBP DOCK6 DOP1A DTNA DTWD1
DUSP16 DYNC1H1 E2F3 ECI1 EDC3 EEF1A2 EEIG1 EFCAB14 EHMT1 EIF4G1 EIF4G3 ELOF1 ENO1 EP400 EPB41L5 EPS15 ERGIC1 ESR1 ESRP1 ETFA EXOC6 EXOC7 FAF1 FAF2 FAM120A
FAM222B FAM91A1 FANCA FARP1 FAU FKBP4 FLII FLNA FLNB FNBP1 FOXM1 FREM2 FRMD5 FTH1 FTSJ3 FXN FXYD3 FZR1 GALE GAN GAPDH GART GCH1 GEN1 GIGYF2
GINS1 GLCCI1 GNAS GOLGA4 GPR107 GPRC5A GREB1L GRHL2 GTF2I GTSE1 H1-10 H1-3 H2AZ2 H3-3B HECTD4 HERC4 HMGCS1 HNRNPUL1 HS2ST1 HSCB HSF1 HSP90AA1 HSP90AB1 HSPB1 HTATSF1
HUWE1 IARS1 IDE IDH2 IDH3G IER5L IFI6 IGSF3 INO80 INPP4B INSR INTS1 IPO7 IPO8 IST1 ITSN1 JAK1 JAK2 KAT6A KDELR2 KDM2A KIAA0319L KIAA1958 KIF14 KIF1B
KIF3A KLHL36 KPNB1 KRIT1 KRT18 KRT19 KRT8 LAMA5 LAMP1 LARGE1 LARP4 LDAH LNPEP LOC112694756 LRP5 LRPAP1 LRRFIP1 MACF1 MACROH2A1 MAP2K4 MAP3K1 MAP4 MAPKAPK2 MARK2 MBD5
MBOAT1 MCC MCCC2 MCM10 MCM8 MED25 MEIS1 METTL2A MFHAS1 MGAT5 MKI67 MLEC MLLT3 MLXIP MPHOSPH9 MPP3 MRPS21 MRPS25 MRPS34 MRTFB MSI2 MTCL2 MTOR MTPN MYH9
MYL6 MYO1B MYO1E MYOF NAA25 NAA50 NARS2 NCAM2 NCOA6 NDUFA10 NDUFB1 NDUFV3 NEK7 NHERF1 NIPBL NOL8 NPAS3 NPLOC4 NQO1 NR6A1 NRDC NRP1 NUP205 NUP210L OLA1
OSTF1 PA2G4 PACS1 PAPOLA PARD6B PARG PARP1 PCMT1 PCMTD1 PCNX4 PCSK6 PCYT1A PDS5A PDSS1 PDZRN3 PEAK1 PEX13 PHAX PHF21A PI4KA PIK3C2B PIK3R1 PIP5K1A PITPNC1 PKM
PKN2 PLK2 PPFIA1 PPM1D PPM1G PPP1R7 PRC1 PRDX1 PRELID1 PREX1 PRKAR2A PRKDC PRR11 PRRC2C PSMB4 PSMB5 PSMB7 PSMC4 PSMD6 PSMD8 PTBP3 PTGES2 PTK2 PTPN11 PTPRE
PTPRK R3HCC1L RAB11FIP1 RAB3D RABGAP1 RABL6 RAD18 RAD51B RAD9A RALB RALGPS2 RANBP17 RARG RBL1 RBM26 REV3L RHOBTB3 RHPN2 RNASE12 RNASEK RNF103-CHMP3 RNF115 RNF130 RNF139 RNF24
RNF38 ROBO1 RPL35 RPL8 RPS28 RPS3 RPS6KB1 RRP1B RSRC1 RTN4 S100A10 SACK1B SAMD12 SAMD4A SARS2 SAV1 SCAF11 SCAI SCFD2 SCMH1 SDCCAG8 SERBP1 SERPINA3 SET SETD7
SFXN1 SGO2 SKIL SLC25A39 SLC25A5 SLC35E1 SLC39A11 SLC3A2 SLC5A6 SLF2 SMAD3 SMARCA4 SMC6 SMIM14 SMURF2 SMYD3 SPAG9 SPICE1 SPTLC2 SQLE SQSTM1 SRPK1 SRPK2 SSR1 ST3GAL1
STAT3 STON2 STRN3 STYXL1 SUGP2 SUMO2 SYNGR2 SYT2 SYTL2 TAF15 TAOK1 TASOR2 TASP1 TBCA TBCE TENM3 TFAP2C TGFB2 TICRR TIMM9 TKT TMED10 TMEM223 TNFRSF12A TNPO3
TNRC18 TOM1L2 TOP1 TOP2A TPD52 TPD52L1 TPI1 TPM3 TRIM28 TRIM37 TRIO TRIP11 TRNT1 TSEN2 TTF2 TUBA1B TUBA1C TUFM TYW1 UACA UBA52 UBC UBE2D2 UBE2E2 UBE2G2
UBE2V2 UBL4A UBR5 UBTF UBXN2A UGDH UGGT2 URI1 USP32 USP34 USP54 USP8 USP9X VANGL1 VARS1 VAV3 VEZF1 VMP1 VPS35 VPS72 WAC WDR26 WDR45 WDR45B WDR59
WWC3 XRCC5 YBX3 YME1L1 ZBTB10 ZBTB7A ZC3H4 ZC3HAV1 ZCCHC7 ZDHHC21 ZDHHC7 ZFAND3 ZFAND6 ZFR ZHX3 ZMYM2 ZNF217 ZNF276 ZNF33A ZNF43 ZNF609 ZNF618 ZNF75A ZNFX1

Down-regulated or lower (500):
AHNAK, VAMP2, N4BP2, SULF1, PRKAG2, EWSR1, BICDL1, PPP2R5C, MARCHF1, BCAS2, HYOU1, PPP2R5E, DAG1, IGF2R, FHIP1A, BAG1, TSC22D1, ZFYVE16, RPL36, TFF3, IFNAR1, NUMB, ZFP36L1, HIP1R, ALCAM,
MTDH, BCL2, SPIDR, CMC2, TMED3, DSPP, MGRN1, ARHGAP10, PLXDC2, BPTF, SLC7A2, PPCDC, COBLL1, UBA2, ANKRD17, CEP152, PUM2, GLB1, FOCAD, NEDD4, ZBTB43, XPR1, PPP1R21, CNKSR3, GPHN,
D2HGDH, AQR, PTPRG, BLTP3B, TMBIM6, ANKS1B, PARD3B, CENPF, GDNF, RPRD2, WWTR1, ANK3, ETV6, MYL12A, DDX6, PAWR, NEK1, S100A11, LDLRAD3, RPL34, GAREM1, CLSTN2, CDC14A, ABCC5, RPL37,
SNX29, CMTM6, DSCAM, DNAAF9, DAND5, ECE1, ERC2, NR2C2, BMP7, GFRA1, RSF1, UTRN, TMEM43, UBE2H, CLEC2D, TMEM120B, NCBP1, THSD4, SLC2A10, OSBPL10, PLCB1, PHACTR4, PSMD12, MBTPS1, LRP11,
RABEP1, PSPC1, SYT10, ENPEP, PDIA4, PTPN1, SLC6A14, NMD3, TCF12, MLPH, TSEN54, TLE1, CBX4, SASH1, SLC4A10, DNAJC11, REPS1, TM7SF2, ABCA12, ANKS1A, SKAP1, NRG3, RAB7A, PKP4, TOPBP1,
APPBP2, LRBA, CTNND2, FAM120B, SEC31A, BMPR1B, FOXP1, STAG2, PRICKLE2, MBTD1, GALNT11, GABPB2, MUC16, TRIQK, DIP2B, DIDO1, PDXK, SLC1A5, TRERF1, ATAD2B, COG5, EXOC4, NUDT3, MDM2, MAPK1IP1L,
PERP, OGA, MFSD11, CCDC125, NCOA3, FKBP3, TMEM150C, ITPR2, FAM193B, HMCN1, PPM1B, BCL7A, B4GALT1, MYO5A, TMEM178B, ASAP2, ATRAID, WWC1, RPL15, PSMF1, MALRD1, CELSR1, SFMBT2, RPS8, GNB1,
COG7, ELF2, TMTC2, NEBL, NEMF, YWHAZ, MDM4, PDCD4, ATP9A, GPATCH8, PUM1, MGA, MYO16, PPA1, XPO1, MUC1, VPS13B, TFF1, BICRAL, EBPL, SNX4, BASP1, EGR1, SKAP2, DENR,
HPCAL1, CHD4, MAP3K2, RBM47, NRIP1, ZNF708, PPP2R2D, KRABD5, UBXN4, ZNF638, CCSER1, PRRC2B, NUP107, ADGRV1, ERN1, SMARCC1, ZBTB44, GPC6, MED13L, NAALADL2, IGFBP4, PCNX2, MMS22L, ITPRID2, SPOP,
RNGTT, PRKRIP1, SIPA1L1, ITGB4, TMEM64, TPBG, SLC39A6, POLR1A, CASK, ADNP, PPIB, RBFOX2, FUT8, ATXN7L1, PCBD2, NFATC2, CLASP1, EPHA6, PARN, DEPTOR, UBB, NUCB1, CEMIP2, TANC2, RPL10A,
RPS6, TCERG1, EMCN, CCNK, ACSL3, ARID1B, ATP5F1E, PTPRF, RMND1, UVRAG, TCF25, SCD, ENOSF1, TPM4, GSE1, ADCY9, SSH3, RAB40C, TJP1, PPP1R13L, SUMF1, KIF2A, MAN2A1, ATOSA, VDAC2,
VRK3, CDKL1, EXOC6B, SLCO3A1, TRIM25, PDE8A, SULF2, TLK2, THBS1, IQCN, LRPPRC, CMIP, ABL1, HERC2, ASCC1, HID1, SH3BP5, MYO5C, MAST4, DHRS7B, GTF3C1, PATJ, DLG1, KIDINS220, PARD3,
HS6ST3, ARID4A, HIP1, FAXDC2, MGMT, WWOX, SIL1, FHIT, MEIS2, TJP2, LRP10, LGR4, MIA3, PCLO, RBM39, ARID1A, MRTFA, LRP1B, RPL18, RNF149, PCDH7, MYO10, SETX, ZBTB20, MBNL1,
SPTAN1, PMEPA1, ZNF277, RAP1A, TMCC1, BDP1, SEPTIN9, NOP58, HECTD1, TUG1, TMEM164, LRIF1, TESK2, TMEM192, SPCS3, TET2, KIAA1217, ZDHHC20, PPP2R3C, NFIB, EEIG2, WASL, EMC3, DYRK1A, TBL1XR1,
BCAS1, IFI27, SMAP1, SHANK2, SARAF, ELP2, SOX13, CCDC47, SGCG, COL4A5, CUL1, JMJD1C, SEMA3C, DTNBP1, RPL26, GREB1, FCHSD2, TCF7L2, HOOK2, ST8SIA6, VAC14, RPL31, GALK2, ERBB3, CPSF2,
MIDEAS, ATP8A2, RUSC2, SRMS, ST3GAL3, AGAP1, RAPH1, ANKIB1, CD276, SGMS1, NAP1L1, RNF13, SYT1, NAV1, GNA14, EPHB4, NCK1, RPS2, IRS2, HACD3, DIAPH1, YAP1, RPL37A, DNAJB6, GALC,
NSMCE2, AKR1A1, RPL28, ARB2A, TPST1, KANSL1, HSPA5, HP1BP3, CAPRIN1, POM121C, ATRNL1, ABCC1, DNAJC22, KIAA0513, FAM168A, SLC4A7, SCYL1, TRPS1, RPS20, HCFC1, KCTD3, HSP90B1, GOLGB1, FNBP4, RPL4,
SLC24A3, ELAPOR1, SEZ6L2, ATF7IP, PLEC, XBP1, NHSL1, TPT1, FBXO42, UNK, SCUBE2, PPM1E, TXNIP, PSEN1, SND1, AKAP10, RAB10, SRGAP1, SPTBN1, POFUT1, NECAB1, MAGT1, PCDH9, NRCAM, RPS6KA5,
MYO9B, KDELR1, SDK1, MFSD8, FGF13, GGNBP2, SVIL, DNAJC1, AKR7A2, SIAH2, DHDDS, RGS6, IQGAP1, COX6C, PIK3C2A, LDLR, ANKRD27, STK24, CALR, RPL21, GPC1, TPD52L2, CEP290, MORF4L1, SNRPD2,
METTL8, ANO10, SPINT1, NPNT, NDUFS1, MLYCD, DIP2C, METTL15, ZMYND8, RPS18, SLC43A2, TMEM87B, CDK13, MAP3K20, TAC4, NSD3, TNFRSF10B, NIPAL2, SIMC1, BRD2, CMSS1, DMXL2, GNA12, RPL12, RACK1
